Organism: Homo sapiens
Source: Harmonizome dataset LINCS L1000 CMAP Chemical Perturbation Consensus Signatures
Set type: small molecule perturbation
Association: gene-small molecule associations by differential expression of gene following small molecule perturbation
Measurement: gene expression by L1000 assay

Increased expression (6):
- RNF167 (ring finger protein 167)
- SIRPG (signal regulatory protein gamma)
- TGFBR2 (transforming growth factor beta receptor 2)
- UBIAD1 (UbiA prenyltransferase domain containing 1)
- FLT3LG (fms related receptor tyrosine kinase 3 ligand)
- NFATC2IP (nuclear factor of activated T cells 2 interacting protein)

Decreased expression (11):
- E2F2 (E2F transcription factor 2)
- CDKN1B (cyclin dependent kinase inhibitor 1B)
- GPRC5D (G protein-coupled receptor class C group 5 member D)
- OR2S2 (olfactory receptor family 2 subfamily S member 2)
- MYL3 (myosin light chain 3)
- MYL2 (myosin light chain 2)
- USP2 (ubiquitin specific peptidase 2)
- CSRP3 (cysteine and glycine rich protein 3)
- ACTA1 (actin alpha 1, skeletal muscle)
- CASQ1 (calsequestrin 1)
- ACTN2 (actinin alpha 2)

Gene list: BRD-K68118564
